Set: CPD003 MCF7 24H-epitiostanol-10.0
Species: Homo sapiens
Database: Enrichr library LINCS L1000 Chem Pert
Set type: genes differentially expressed after treatment with a drug or compound
Resource: https://clue.io/

Up-regulated or higher (30):
- ABCD3 (ATP binding cassette subfamily D member 3)
- ACAA2 (acetyl-CoA acyltransferase 2)
- ALDH1A3 (aldehyde dehydrogenase 1 family member A3)
- ALG12 (ALG12 alpha-1,6-mannosyltransferase)
- ALPK1 (alpha kinase 1)
- ARHGAP25 (Rho GTPase activating protein 25)
- BCLAF1 (BCL2 associated transcription factor 1)
- COPZ1 (coat protein complex I subunit zeta 1)
- CTBP2 (C-terminal binding protein 2)
- DDX31 (DEAD-box helicase 31)
- ETAA1 (ETAA1 activator of ATR kinase)
- EXT1 (exostosin glycosyltransferase 1)
- GPX3 (glutathione peroxidase 3)
- H2BC8 (H2B clustered histone 8)
- IPO9 (importin 9)
- ISG20L2 (interferon stimulated exonuclease gene 20 like 2)
- MEST (mesoderm specific transcript)
- OGT (O-linked N-acetylglucosamine (GlcNAc) transferase)
- PGGT1B (protein geranylgeranyltransferase type I subunit beta)
- PIGB (phosphatidylinositol glycan anchor biosynthesis class B)
- PIGH (phosphatidylinositol glycan anchor biosynthesis class H)
- POP4 (POP4 ribonuclease P/MRP subunit)
- PPFIBP2 (PPFIB scaffold protein 2)
- PPIA (peptidylprolyl isomerase A)
- PTPN21 (protein tyrosine phosphatase non-receptor type 21)
- REX1BD (required for excision 1-B domain containing)
- SMYD3 (SET and MYND domain containing 3)
- TCERG1 (transcription elongation regulator 1)
- TOX4 (TOX high mobility group box family member 4)
- ZNF10 (zinc finger protein 10)

Down-regulated or lower (17):
ECT2 ASGR2 ECPAS ARHGAP26 LST1 TMEM97 GNL3L APOC4 PPP1R15A PLEKHH3 BGN CDC14B TAF1D NQO2 ADRA1A TXNRD1 CRYGC
